Organism: Homo sapiens
Source: Enrichr library LINCS L1000 Chem Pert
Set type: genes differentially expressed after treatment with a drug or compound
Resource: https://clue.io/

Up-regulated or higher (19):
- ALDH18A1 (aldehyde dehydrogenase 18 family member A1)
- AOX1 (aldehyde oxidase 1)
- APOA1 (apolipoprotein A1)
- ARPC2 (actin related protein 2/3 complex subunit 2)
- ASGR2 (asialoglycoprotein receptor 2)
- CALY (calcyon neuron specific vesicular protein)
- CCNC (cyclin C)
- CCND2 (cyclin D2)
- DNAI2 (dynein axonemal intermediate chain 2)
- DSG2 (desmoglein 2)
- DSP (desmoplakin)
- ECD (ecdysoneless cell cycle regulator)
- ELK4 (ETS transcription factor ELK4)
- IGFBP1 (insulin like growth factor binding protein 1)
- KCNMA1 (potassium calcium-activated channel subfamily M alpha 1)
- LMAN2L (lectin, mannose binding 2 like)
- PAX8 (paired box 8)
- TNFAIP8 (TNF alpha induced protein 8)
- ZNF329 (zinc finger protein 329)

Down-regulated or lower (15):
AAK1 NUSAP1 ID4 CCNB1 ABHD5 ZNF84 PFKL EIF4B ZP2 ZNF839 DNTTIP2 RETREG2 EIF1AX POLR1HASP ZPBP

Gene set: CPC015 MCF7 6H-protriptyline hydrochloride-10.0
